# BRD-K06750613_-666_HA1E_6.0_h_10.0_um

Organism: Homo sapiens
Source: Harmonizome dataset LINCS L1000 CMAP Signatures of Differentially Expressed Genes for Small Molecules
Set type: small molecule perturbation
Association: gene-small molecule associations by differential expression of gene following small molecule perturbation
Measurement: gene expression by L1000 assay

Increased expression (117):
TRDV3 LUM EVI2A DEPP1 EPAS1 MXRA5 AMIGO2 VNN1 TSC22D3 CXCL9 SULF1 CHN1 1060P11.3 RAPGEF5 LCK SWAP70 RABGAP1L ZNF91 FBXL12 HOPX RAP1GAP2 TRIM2 DBT H1-2 CDH11
EIF5 GSDMB CD52 RARRES2 XIST TAF1D BCL2A1 HBP1 GNLY DUSP11 RGS16 MAP7 ATG12 RGCC CPE CXCL11 UBR2 SOX2 PSD3 TDO2 DENND2D ALB H2BC8 PDE4C NEAT1
MTERF3 CD300A GREM1 CXCL10 HECA MAPKAPK5 SAMSN1 CCNG2 HMOX1 BLNK DDIT3 ISOC1 CYTH1 TCF7L2 LYZ TPD52 ZNF430 SNX13 IRAG2 SAT1 H2AC6 SLC38A2 ABLIM1 RIOK3 PTPRZ1
TXNL4B VEGFA FZD5 IGFBP5 ANGPTL2 NOX4 HSPA6 TBC1D15 MTSS1 BTG1 STON1 HOMER3 RASGRP1 SLC12A2 RAD21 SLC35E1 TRPS1 PTPRK IL13RA1 DOCK4 RSRP1 DPYSL3 RGS5 PRPF40A GBP2
PKD1P1 IKBKB CYP26A1 IFRD1 DARS1 N4BP2L2 THBS2 BGN ENPP2 ARID4B TNFSF4 SOX4 KHDC4 TMEM135 CLEC2B TRIB3 PTPRC

Decreased expression (81):
- ADAMTS1 (ADAM metallopeptidase with thrombospondin type 1 motif 1)
- ADGRG2 (adhesion G protein-coupled receptor G2)
- AKAP12 (A-kinase anchoring protein 12)
- AKR1B1 (aldo-keto reductase family 1 member B)
- ALDH1A2 (aldehyde dehydrogenase 1 family member A2)
- ALOX5 (arachidonate 5-lipoxygenase)
- AQP3 (aquaporin 3 (Gill blood group))
- ASS1 (argininosuccinate synthase 1)
- ATP1B3 (ATPase Na+/K+ transporting subunit beta 3)
- B3GNT1
- BAG3 (BAG cochaperone 3)
- BLCAP (BLCAP apoptosis inducing factor)
- BZW2 (basic leucine zipper and W2 domains 2)
- CCND3 (cyclin D3)
- CD151 (CD151 molecule (Raph blood group))
- CDH2 (cadherin 2)
- CDH6 (cadherin 6)
- CKAP4 (cytoskeleton associated protein 4)
- CLN5 (CLN5 lysosomal BMP synthase)
- CRYAB (crystallin alpha B)
- CYTL1 (cytokine like 1)
- DCBLD2 (discoidin, CUB and LCCL domain containing 2)
- DDX3Y (DEAD-box helicase 3 Y-linked)
- DEFB1 (defensin beta 1)
- DKK1 (dickkopf Wnt signaling pathway inhibitor 1)
- ECI2 (enoyl-CoA delta isomerase 2)
- EIF1AY (eukaryotic translation initiation factor 1A Y-linked)
- ENO1 (enolase 1)
- EPHA2 (EPH receptor A2)
- FAM216A (family with sequence similarity 216 member A)
- FGF9 (fibroblast growth factor 9)
- FKBP10 (FKBP prolyl isomerase 10)
- FOSL1 (FOS like 1, AP-1 transcription factor subunit)
- GEM (GTP binding protein overexpressed in skeletal muscle)
- GNAS (GNAS complex locus)
- GPI (glucose-6-phosphate isomerase)
- GPX3 (glutathione peroxidase 3)
- HMGCS1 (3-hydroxy-3-methylglutaryl-CoA synthase 1)
- HSPB8 (heat shock protein family B (small) member 8)
- KANK2 (KN motif and ankyrin repeat domains 2)
- KCNJ16 (potassium inwardly rectifying channel subfamily J member 16)
- KDM5D (lysine demethylase 5D)
- LBR (lamin B receptor)
- LGALS3BP (galectin 3 binding protein)
- LIF (LIF interleukin 6 family cytokine)
- LOXL1 (lysyl oxidase like 1)
- MAGED1 (MAGE family member D1)
- MAP2K3 (mitogen-activated protein kinase kinase 3)
- MAT2A (methionine adenosyltransferase 2A)
- MET (MET proto-oncogene, receptor tyrosine kinase)
- MLLT11 (MLLT11 transcription factor 7 cofactor)
- MRPS2 (mitochondrial ribosomal protein S2)
- NDN (necdin, MAGE family member)
- NFKBIA (NFKB inhibitor alpha)
- NR1H2 (nuclear receptor subfamily 1 group H member 2)
- NRN1 (neuritin 1)
- PAX8 (paired box 8)
- PEBP1 (phosphatidylethanolamine binding protein 1)
- PI3 (peptidase inhibitor 3)
- PKM (pyruvate kinase M1/2)
- PNP (purine nucleoside phosphorylase)
- PTGDS (prostaglandin D2 synthase)
- RNASET2 (ribonuclease T2)
- RPS4Y1 (ribosomal protein S4 Y-linked 1)
- S100A2 (S100 calcium binding protein A2)
- SACS (sacsin molecular chaperone)
- SETBP1 (SET binding protein 1)
- SLC16A3 (solute carrier family 16 member 3)
- SLIT2 (slit guidance ligand 2)
- SLPI (secretory leukocyte peptidase inhibitor)
- SPATS2L (spermatogenesis associated serine rich 2 like)
- SPINK5 (serine peptidase inhibitor Kazal type 5)
- STAMBP (STAM binding protein)
- TACSTD2 (tumor associated calcium signal transducer 2)
- TCF4 (transcription factor 4)
- TCN1 (transcobalamin 1)
- TGFBR2 (transforming growth factor beta receptor 2)
- TNC (tenascin C)
- TOMM34 (translocase of outer mitochondrial membrane 34)
- TRAPPC3 (trafficking protein particle complex subunit 3)
- WFDC2 (WAP four-disulfide core domain 2)
